CPC007 HA1E 24H-BRD-K53987746-10.0
Homo sapiens, Enrichr library LINCS L1000 Chem Pert

Set type: genes differentially expressed after treatment with a drug or compound
Resource: https://clue.io/

Up-regulated or higher (53):
- RFC5 (replication factor C subunit 5)
- SPAG4 (sperm associated antigen 4)
- PPP1CA (protein phosphatase 1 catalytic subunit alpha)
- EGLN1 (egl-9 family hypoxia inducible factor 1)
- FGF14 (fibroblast growth factor 14)
- CRYGC (crystallin gamma C)
- HAVCR1 (hepatitis A virus cellular receptor 1)
- CTNNAL1 (catenin alpha like 1)
- COPZ2 (coat protein complex I subunit zeta 2)
- CASP6 (caspase 6)
- PPP2R5D (protein phosphatase 2 regulatory subunit B'delta)
- DLEC1 (DLEC1 cilia and flagella associated protein)
- IDUA (alpha-L-iduronidase)
- ABI2 (abl interactor 2)
- CEP76 (centrosomal protein 76)
- EHD2 (EH domain containing 2)
- ISYNA1 (inositol-3-phosphate synthase 1)
- XK (X-linked Kx blood group antigen, Kell and VPS13A binding protein)
- ATP6V0E1 (ATPase H+ transporting V0 subunit e1)
- HEMK1 (HemK methyltransferase 1, mitochondrial release factors N(5)-glutamine)
- IFT81 (intraflagellar transport 81)
- ITPR1 (inositol 1,4,5-trisphosphate receptor type 1)
- THRA (thyroid hormone receptor alpha)
- CEP72 (centrosomal protein 72)
- KCNA2 (potassium voltage-gated channel subfamily A member 2)
- PGRMC1 (progesterone receptor membrane component 1)
- IL1R1 (interleukin 1 receptor type 1)
- FOXM1 (forkhead box M1)
- CRYGB (crystallin gamma B)
- DOCK9 (dedicator of cytokinesis 9)
- DTNA (dystrobrevin alpha)
- LHFPL6 (LHFPL tetraspan subfamily member 6)
- CALY (calcyon neuron specific vesicular protein)
- BAG3 (BAG cochaperone 3)
- ATP6V0A2 (ATPase H+ transporting V0 subunit a2)
- INVS (inversin)
- ATP2A3 (ATPase sarcoplasmic/endoplasmic reticulum Ca2+ transporting 3)
- CYP2E1 (cytochrome P450 family 2 subfamily E member 1)
- MAP4K1 (mitogen-activated protein kinase kinase kinase kinase 1)
- CCNC (cyclin C)
- PRAMEF11 (PRAME family member 11)
- FOXG1 (forkhead box G1)
- H4C4 (H4 clustered histone 4)
- AFF1 (ALF transcription elongation factor 1)
- CHRD (chordin)
- NABP1 (nucleic acid binding protein 1)
- JPT2 (Jupiter microtubule associated homolog 2)
- PRDM16 (PR/SET domain 16)
- DHRS2 (dehydrogenase/reductase 2)
- PPIA (peptidylprolyl isomerase A)
- GRIN1 (glutamate ionotropic receptor NMDA type subunit 1)
- TRPM3 (transient receptor potential cation channel subfamily M member 3)
- PPFIBP2 (PPFIB scaffold protein 2)

Down-regulated or lower (21):
ARHGEF2, ASAH1, ASPH, BCL7A, BRD4, CALM1, CCKBR, CDC14B, CDK1, DNAJB12, DRAM1, ERAP1, FBXO9, KXD1, NQO2, NRG1, PAGR1, PTPN21, RTN2, TMEM230, ZNF79
